Organism: Homo sapiens
Source: Enrichr library Sciplex Drug Perturbation Signatures 2025
Set type: genes differentially expressed after treatment with a drug or compound
Resource: https://jaspar.elixir.no/

Up-regulated or higher (499):
AATF, ABCC3, ABHD11, ABI2, ABR, ACAP2, ACTG1, ADAM15, ADAR, ADNP, ADRM1, AEBP2, AFF1, AGR2, AKR1B10, ALCAM, ALDH1A1, AMZ1, ANKFY1, ANKRD26, AP1G1, APBB2, APOLD1, APPBP2, APRT,
ARB2A, ARHGAP24, ARL15, ARPC2, ASAP2, ASTN2, ATIC, ATOSA, ATP5F1E, ATRX, ATXN3, AURKAIP1, BAZ1A, BCLAF1, BICD1, BICD2, BICRAL, BMP7, BMPR2, BPTF, BRAT1, BRCA2, CADM1, CALR, CAPN1,
CAPNS1, CAPRIN1, CAPZB, CBX3, CCDC170, CCNI, CCT3, CCT4, CCT5, CDC37, CDC42SE1, CDV3, CDYL, CDYL2, CELF1, CEP135, CERS6, CERT1, CHD4, CHST15, CIZ1, CLEC16A, CLIP1, CLOCK, CLU,
COA1, COG7, COL4A5, COPB1, COPE, COX19, COX7A2, CRK, CSDE1, CST3, CTSA, CTTN, CYB561, CYB5B, CYP1B1, DCDC2, DCP1A, DDI2, DDX17, DGKH, DHX34, DHX36, DIDO1, DNAAF9, DNAJC5,
DNM1, DOCK4, DOP1B, DSTYK, DYNLL2, EBPL, EEF1A2, EEF1D, EEF2, EHBP1, EIF1, EIF3I, EIF4G3, EIF5B, ELOVL2, EMC3, ENOSF1, EPB41L4B, EPCAM, EPHA4, EPHB4, EPS8, ERC2, ERV3-1, ESR1,
ETV6, EXOC4, FAR1, FAU, FBRSL1, FBXW8, FER, FGF12, FHIT, FLNA, FMN1, FOXP1, FTH1, FTL, FYCO1, G3BP2, GABPB2, GALNT1, GALNT6, GAN, GAPDH, GATAD2A, GCN1, GFRA1, GIT2,
GPC6, GPHN, GPRC5A, GRID1, GRINA, GTF2H3, GTF3C4, GYS1, H1-10, HADHA, HADHB, HCFC1, HDLBP, HEATR1, HEATR6, HECTD4, HELLS, HIPK2, HNRNPC, HNRNPH1, HNRNPUL1, HSP90AA1, HSPA5, HSPB1, HSPH1,
ICE2, IGFBP5, IMMP2L, INSR, IP6K1, IPO4, IRS1, ITPRID2, ITSN2, JARID2, KARS1, KAZN, KDELR1, KDM5B, KHSRP, KIAA0319L, KIAA1549, KIF16B, KIF1B, KLHDC10, KMT2E, KPNA4, KPNB1, KRT18, KRT19,
KRT8, KRT81, LAMTOR1, LAPTM4B, LARP1, LCMT1, LCORL, LGALS3, LIMS1, LMBR1, LMX1B, LOC112694756, LPP, LRCH1, LRP10, LRP5, LYPD6B, MAP2K2, MAP3K2, MAP3K3, MAP4, MAP4K3, MAPKAP1, MAVS, MBTD1,
MBTPS1, MCC, MDGA2, MDN1, MECP2, MEF2A, METAP2, MIPOL1, MLLT10, MORF4L1, MPP2, MRPL13, MRPL41, MRPL57, MRRF, MSI2, MTDH, MTERF1, MXD4, MYL6, MYO5C, NAAA, NALF1, NDUFB11, NDUFB4,
NDUFV3, NEBL, NFIA, NHERF1, NIBAN2, NONO, NOS1AP, NPC2, NQO1, NR2C2, NRP1, NSMAF, NSMCE2, NTN1, NUCKS1, NUDCD1, NUDCD3, NUMA1, NUP160, NUP62, OCIAD1, OSBPL2, OSBPL9, OXR1, PAN3,
PARD3, PARP14, PBX3, PCNX1, PDE4D, PDE7A, PEDS1, PFKP, PFN1, PHACTR2, PHIP, PIP5K1A, PITPNC1, PKM, PKN2, PLA2G12A, PLCB4, PLCG1, PLIN3, PLXDC2, POLK, POLR1B, POLR2L, POTEF, PPDPF,
PPM1G, PPP2R2A, PPP3CA, PPP3CB, PRDX1, PRDX5, PRKAR1B, PRKAR2A, PRKD2, PRKG1, PRR11, PRRC2C, PRSS23, PSMD4, PSME4, PTBP1, PTMS, PTP4A2, PTPN12, PTPRF, PTPRG, PTTG1IP, PUM1, PUM2, PUS7,
R3HCC1L, RAB14, RAB1A, RAB22A, RAB27A, RAB31, RAB3GAP1, RAB6A, RABGAP1L, RACK1, RAD23A, RAD51B, RALA, RALGAPA1, RALGAPB, RANBP10, RBM14-RBM4, RBM33, RCAN2, RIN2, RNF216, RORA, RPH3AL, RPL11, RPL12,
RPL13A, RPL15, RPL18A, RPL19, RPL23, RPL23A, RPL28, RPL29, RPL30, RPL32, RPL34, RPL37, RPL37A, RPL39, RPL5, RPL6, RPL7A, RPLP2, RPS10, RPS11, RPS14, RPS16, RPS17, RPS19, RPS2,
RPS21, RPS24, RPS27, RPS28, RPS29, RPS3, RPS4X, RPS5, RPS7, RPS8, RPS9, RRP1B, RSL24D1, RTN3, SASH1, SCAMP2, SCUBE2, SDCCAG8, SEC16A, SEPTIN6, SERBP1, SF3B4, SFMBT2, SFPQ, SH3D19,
SHANK2, SIPA1L2, SKA2, SLC22A23, SLC24A3, SLC39A8, SLC3A2, SLC50A1, SLC9A7, SMAD3, SMARCA4, SMARCC1, SMG1, SMG7, SMYD3, SNRNP70, SNRPA, SNRPB, SNRPD3, SP3, SPOP, SPPL2A, SPPL2B, SPRED2, SRPK2,
SRRM1, SRRM2, SSH2, SSR1, SSR4, STAU1, STK4, STT3B, SUCO, SVIL, SYAP1, SYT1, TAOK3, TASOR2, TAX1BP1, TBC1D2B, TBCA, TBL1XR1, TENT2, TERF2IP, TEX264, TGOLN2, TIAM1, TLK1, TM9SF2,
TMBIM6, TMEM248, TMEM260, TMEM64, TMEM65, TMOD3, TMSB10, TMTC2, TNRC18, TNRC6A, TOM1L1, TOM1L2, TP53, TTC3, TUBA1A, TUBB4B, TXN2, TXNRD1, UBA1, UBE2D2, UBE2E2, UBE2R2, UBL4A, UBR4, UGP2,
UNK, UTP14A, UTP20, VANGL1, VAPB, VCP, VGLL4, VPS53, VPS72, WDR89, XIAP, XPO6, YTHDF1, YWHAE, ZBTB1, ZC3H14, ZC3HAV1, ZCCHC7, ZFP36L1, ZFYVE1, ZNF367, ZNF407, ZNF516, ZNF654

Down-regulated or lower (497):
ACBD3, ACIN1, ACTN1, ACTN4, ADAM17, ADAMTS19, ADARB1, ADGRG6, ADPGK, AGFG1, AGPAT3, AHI1, AHNAK, AK1, AKAP9, ALMS1, AMMECR1, ANAPC5, ANK3, ANKRD11, ANKRD12, ANKRD17, ANLN, ANXA2, AOPEP,
AP1AR, AP3D1, APPL2, AREG, ARFGEF1, ARHGAP1, ARHGAP21, ARHGAP35, ARID1B, ARID2, ARID3A, ARID4A, ARIH1, ASXL2, ATAD2, ATF7IP2, ATL2, ATMIN, ATP13A2, ATP5F1A, ATP8B1, AURKA, B4GALT1, BAG1, BAG3,
BASP1, BAZ2B, BCAS3, BRWD1, BTBD7, BTBD9, BTN3A3, BUB3, CA2, CALCR, CAMK2G, CAMKMT, CC2D1A, CCDC125, CCDC88C, CCDC93, CCN5, CD24, CD59, CDC27, CDCA4, CDK13, CDT1, CEMIP2, CENPF,
CEP89, CEP95, CHAMP1, CHD6, CHD8, CHD9, CHEK2, CHKA, CHLSN, CHPF, CHURC1, CIAO1, CLASP1, CLDN3, CLIC4, CNKSR3, CNOT10, COL5A1, COPB2, CPEB3, CPSF3, CREBBP, CSAD, CSTPP1, CTNNA3,
CTSH, CUL5, DCAF4, DCAF7, DCTN4, DCTN5, DENND1A, DEPDC1B, DEPTOR, DHTKD1, DHX40, DIP2B, DLC1, DLG5, DMGDH, DMXL2, DNAJA1, DNAJC11, DNAJC9, DNASE1, DOT1L, DPP7, DTNA, DYNC2I2, EAPP,
EEIG2, EIF3B, EIF4G1, EIF4G2, ELAPOR1, ELF4, EMP2, EPC2, EPRS1, ERBB4, ERCC8, ERMP1, ESRP1, EVL, EZR, FAM193A, FANCI, FARS2, FASN, FBP1, FBXL18, FCHO2, FERMT2, FGF13, FRS2,
FRYL, FTO, FUT8, GABPB1, GAPVD1, GATAD2B, GID8, GIGYF2, GINM1, GINS1, GLG1, GNPTAB, GPATCH2, GPBP1, GPD2, GPHRA, GPR107, GPR157, GRB2, GREB1, GREB1L, GSE1, GSK3B, H2AJ, HDGFL3,
HECTD1, HELZ, HERC1, HEXA, HIF1A, HNRNPA2B1, HOOK2, HS6ST3, HSPA14, HSPD1, IBTK, ICA1, IDH2, IFI6, IGF1R, INO80, INPP4B, INTS2, INVS, IRAK1, IRS2, ITGB1, ITGB4, JMJD1C, KANSL1,
KCMF1, KCNK1, KCNK5, KDM2A, KDM3A, KDM4A, KITLG, KLF6, KMT2C, KRIT1, KYNU, LARGE1, LARP1B, LIN52, LMAN2, LMNB1, LNPEP, LOC102724023, LRBA, LRIF1, LRIG1, LRP1B, LRSAM1, LUZP1, LYPD6,
LYPLA1, MACC1, MACROD1, MALRD1, MAP2K1, MAP3K1, MCM4, MECOM, MED27, MGAT5, MGRN1, MIDEAS, MKI67, MLLT3, MLPH, MMS22L, MPHOSPH9, MREG, MROH1, MRTO4, MTRFR, MYL12B, MYO6, N4BP2L2, NAV1,
NBEA, NBEAL1, NBPF12, NCOA3, NECAB1, NF1, NFAT5, NFATC3, NHS, NHSL1, NIPAL2, NMD3, NME1, NMRAL1, NOL4L, NOLC1, NPAS3, NR2F2, NR4A3, NRCAM, NSD3, NT5DC3, NTAQ1, NTMT1, NUDC,
NUP153, NUP188, ODR4, OGDH, OGT, OSBPL10, OSBPL8, OST4, PA2G4, PABPC1, PACS1, PACS2, PACSIN2, PAICS, PARD6B, PARP6, PAWR, PBX1, PCBP2, PCBP3, PCLAF, PCNT, PDK3, PDLIM7, PHF14,
PHTF2, PICALM, PIEZO1, PIK3R1, PKP4, PLCB1, PLOD2, POLH, POLR2A, POM121C, PPM1D, PPP1R12A, PPP1R1C, PPP2R5A, PPP3CC, PRCC, PRKDC, PRMT7, PRPF40A, PRPSAP1, PSMD5, PTBP2, PTK2, PTPN1, PTPRK,
PXDN, QKI, R3HDM2, RAB11FIP3, RAB40C, RAD23B, RAD9A, RANBP17, RAP1B, RASGRP1, RASSF8, RBBP6, RBL2, RBM39, RC3H2, REPS1, RFX3, RFX7, RGS6, RHOBTB3, RHOC, RMND5B, RNF213, RNF24, RPL14,
RPL35, RPRD2, RPS18, RPS6KB1, RRBP1, SACK1B, SAE1, SAMD12, SCAF11, SCAPER, SCARB2, SCYL1, SEC11A, SEC14L1, SECISBP2L, SEMA3C, SENP5, SENP6, SEPTIN9, SERINC3, SERPINA3, SETD5, SFI1, SGCG, SHARPIN,
SHISA5, SHROOM3, SIAH2, SIN3A, SIPA1L1, SLC23A1, SLC25A25, SLC27A1, SLC30A7, SLC35D2, SLC38A12, SLC39A1, SLC6A14, SLC7A2, SLF2, SMIM44, SMPD4, SMURF1, SND1, SNX13, SNX14, SPAG9, SPECC1, SPINT1, SPIRE1,
SPOPL, SPTAN1, SPTLC2, SPTSSB, SREBF1, SRGAP1, SRPK1, SRSF10, SS18L1, SSBP2, STARD13, STAT2, STC2, STK24, STK38, STRBP, STRN3, STX16, STX18, SUCLG2, SULF1, SUPT16H, SYMPK, SYNE2, SYTL2,
SYTL4, TACSTD2, TANC2, TBC1D9, TCF25, TET2, TET3, TEX14, TFDP2, THBS1, THEM6, THSD4, TJP1, TM7SF3, TMEM192, TOP2A, TOP6BL, TPBG, TPM4, TRAPPC9, TRIM25, TRIM37, TRNAU1AP, TRNT1, TSC22D1,
TTL, TUBD1, TXNDC12, TYW5, UBE2E1, UBE2H, UBE2Z, UBR5, UGDH, UIMC1, ULK4, USP32, USP34, USP9X, VASP, VCL, VKORC1, VKORC1L1, VMP1, VPS13D, VPS39, VPS4A, VWA8, WAPL, WDR70,
WDR73, WDR75, WEE1, WSB1, WWC1, WWC2, WWOX, WWP2, XBP1, XRCC3, YWHAZ, YY1AP1, ZBTB11, ZBTB4, ZBTB46, ZBTB7A, ZFC3H1, ZNF292, ZNF708, ZNF718, ZNRF1, ZZZ3

Gene list: MCF7 EED226 1ΜM 24H
